Organism: Rattus norvegicus
Source: Enrichr library TG GATES 2020
Set type: genes differentially expressed in rat or human cells and tissues after a compound
Resource: https://toxico.nibiohn.go.jp/english/

Genes (108):
4933427D14Rikl Acat2 Acy3 Adh4 Alox15 Anxa3 Aspg Aspm Aurka Bhlhe40 Bub1 C5ar1 Ccna2 Ccnb1 Ccnb2 Ccnd1 Cdc20 Cdc25b Cdca3 Cdkl4 Cdkn3 Cenpw Cib2 Cmtm6 Col4a5
Crem Csad Csrp1 Cyp2j4 Cyp4a8 Ect2 Elapor1 Enc1 Epcam Extl3 Fmo5 Gde1 GM4961 Gsta3 Gstm7 Hmgn3 Hmmr Hsd17b7 Idi1 Il33 Irs3 Kif20a Klf15 Knstrn Cdk1
LOC100911030 Lss Mcm6 Miox Mis18a Mki67 Msra Mt2 Mup4l1 MUP8 Nrbp2 Nrep Nusap1 Obp3 Paqr9 Pawr Pclaf Pde4b Pfkfb1 Pla2g12a Plaat3 Prc1 Prkab1 Prlr Pter
Ptgis Racgap1 Rbl1 Rcan1 Rcan2 Rhof Rnf125 Rtn3 Serac1 Serf1 Slc16a10 Slc17a1 Ca1 Slfn3 Smc4 Socs2 Sorl1 Spc24 Sult2a6 Tcf19 Tdrd7 Tmed3 Tnfrsf9 Top2a Tstd3
Ube2c Ugt2b1 Vgll4 Wfdc2 Xk Zdhhc2 Zfp395 Zfp574

Gene set: 14d LBT
